Organism: Homo sapiens
Source: Enrichr library LINCS L1000 Chem Pert
Set type: genes differentially expressed after treatment with a drug or compound
Resource: https://clue.io/

Up-regulated or higher (8):
ABAT, ABCA1, BLNK, BLOC1S1, DLGAP1, GAL, GYG2, ZXDB

Down-regulated or lower (10):
TMT1A, NTRK2, HLA-F-AS1, PTPN12, CYLD, RITA1, GABPB1, TMEM109, SLC27A3, NOTCH1

Set: CPC008 VCAP 6H-ncgc00189555-02-10.0
